Organism: Homo sapiens
Source: Enrichr library LINCS L1000 Chem Pert
Set type: genes differentially expressed after treatment with a drug or compound
Resource: https://clue.io/

Up-regulated or higher (20):
- ADH5 (alcohol dehydrogenase 5 (class III), chi polypeptide)
- AK2 (adenylate kinase 2)
- APOE (apolipoprotein E)
- ARHGAP28 (Rho GTPase activating protein 28)
- BATF (basic leucine zipper ATF-like transcription factor)
- CA12 (carbonic anhydrase 12)
- CBFA2T2 (CBFA2/RUNX1 partner transcriptional co-repressor 2)
- CBLL1 (Cbl proto-oncogene like 1)
- CCNA2 (cyclin A2)
- CDHR1 (cadherin related family member 1)
- CIB2 (calcium and integrin binding family member 2)
- DSG2 (desmoglein 2)
- EBP (EBP cholestenol delta-isomerase)
- EP400 (E1A binding protein p400)
- ERLIN1 (ER lipid raft associated 1)
- FN1 (fibronectin 1)
- FOXG1 (forkhead box G1)
- MNAT1 (MNAT1 component of CDK activating kinase)
- NOTCH1 (notch receptor 1)
- VAV3 (vav guanine nucleotide exchange factor 3)

Down-regulated or lower (8):
HUNK DICER1 PIGF NPY LPGAT1 SIGLEC8 PTPN21 LGR4

Gene list: CPC004 HT29 6H-trimipramine maleate salt-10.0
